Organism: Homo sapiens
Source: Harmonizome dataset NIBR DRUG-seq U2OS MoA Box Gene Expression Profiles
Set type: drug perturbation
Association: gene-drug perturbation associations by differential expression of gene following drug perturbation
Measurement: gene expression by RNA-seq

Increased expression (7):
RPS18, NDUFS8, TMSB10, C19orf33, COX6A1, RPL13A, BLVRB

Decreased expression (1):
SERPINH1

Set: AB-07-KC02_0.1uM
Dose=0.1uM, PT2399, HIF2A/EPAS1 inhibitor targeting EPAS1 (Novartis, 91663289)
Link: https://pubchem.ncbi.nlm.nih.gov/compound/91663289
